Gene set: TAF3
Species: Homo sapiens
Database: Harmonizome dataset CM4AI KOLF21J CRISPRi Gene Perturbation Atlas
Description: TAF3 RNA polymerase II, TATA box binding protein (TBP)-associated factor, 140kDa. The highly conserved RNA polymerase II transcription factor TFIID (see TAF1; MIM 313650) comprises the TATA box-binding protein (TBP; MIM 600075) and a set of TBP-associated factors (TAFs), including TAF3. TAFs contribute to promoter recognition and selectivity and act as antiapoptotic factors (Gangloff et al., 2001 [PubMed 11438666]).[supplied by OMIM, May 2009] (NCBI Entrez Gene Database, 83860)
Set type: gene perturbation
Association: gene-gene perturbation associations by differential expression of gene A following perturbation of gene B
Measurement: gene expression by RNA-seq

Increased expression (362):
RS1, NOD2, TKTL1, UCP1, FETUB, TCL1A, OLIG3, LILRB3, GDNF, XCL1, C19orf67, PTGFR, NCKAP1L, NOTUM, ZNF556, PNMA5, OSGIN1, HORMAD1, ISM2, CES1, SLC22A16, GJA5, STKLD1, CD6, LRRD1,
DUXB, SCN2B, SERPINA11, TRIM15, CD160, EPPIN, HES3, MS4A15, MROH2B, SLC10A5, ARSH, LHX1, CCDC83, KRTAP12-1, NR2F2, FXYD2, WFDC11, CD3D, TSSK1B, VPREB3, GPD1, LANCL3, BTK, TENM1, HES2,
MAS1, UBA7, SPP1, RGPD4, FTCD, SLC28A2, TTLL9, PRSS36, COL15A1, CRYGC, B3GNT9, SLC37A2, BMP2, HLA-DPA1, ASGR2, TMEM213, ACOT4, EPCIP, PHF24, HBG1, GBP3, CLDN18, PNLIPRP1, ELOVL3, FMO3,
C9orf43, PLCZ1, LMNTD1, TMPRSS4, KLB, ASB4, ABCA9, CCDC9B, EPOP, CPHXL2, ANKRD42-DT, AGA-DT, C17orf113, CTXND1, GREP1, TMEM238L, SMIM31, MYMK, GLYATL1B, CPHXL, CFAP206, CHCT1, CFAP141, FLACC1, DLK1,
PRG4, AXDND1, DSG1, VSX2, DMP1, PTPRQ, RHOXF2, PRB3, PRB2, MTNR1B, OAS1, NKX2-4, PCDHA8, PCDHA5, PCDHA2, CALCA, CBLN3, C10orf67, PCDHGC3, IL1R2, ALG10B, SAA4, CNTFR, EXOC3L4, PIWIL1,
CCDC121, RASAL3, C1QL3, MC1R, RNF113B, SCRT1, TMEM236, ACOT1, ABLIM3, IGIP, DES, GSTA2, HS3ST6, PMP2, DCAF12L2, PHYH, CDH17, CPO, PCDHGB1, GOLGA6A, MSR1, ZNF750, PDCD1, ANKRD62, ZMYND12,
GPR50, FRS3, GLT1D1, KRTAP10-2, NR5A1, BAIAP3, EXTL1, GPR12, SLC38A8, DQX1, SPATA31E1, MAMDC4, THTPA, AQP3, C18orf63, RGS8, RGS4, PRTN3, PCDHGB4, ART4, CCL27, CTSS, LGALS12, ERICH4, PFN4,
NCR3, HKDC1, PLA2G4E, TRPM1, FAM25G, SCARF1, MEIS1, ADAM18, CLPSL1, KCNJ15, KCNA3, SULT1C2, CD8A, THBD, KLK12, ADAM21, PDZRN4, RGPD5, CCDC170, MAGEA12, GOLGA8M, ABCD2, CHRM1, PRRX1, ZNF843,
EVPLL, CLEC4D, SIGLEC15, C20orf144, RASA4, SHISA8, PSKH2, APOC2, COX7B2, EGR3, ISL1, EPGN, AMER3, IL11RA, SMPDL3A, H4C8, DARS2, NDUFAF3, KNTC1, HSCB, ADM2, PLEKHG4, BBS9, CEP120, MSRB2,
GRIN2B, KIF21A, CALD1, CITED1, H2BC12, NUP88, IFNLR1, RIOK1, H2AC6, HGF, EPS15L1, NUP188, COLEC11, EXD3, ZMAT3, RNF180, PLXNA4, TP53BP2, CRYGB, TMIGD2, H2BC5, ZBTB7C, COL6A3, KLRF1, HBEGF,
FBXO48, HSPA1L, NAA80, ELAVL3, SLA2, KIAA1614, CES4A, PROM2, PPP1R3C, INSL3, RAB24, TSPAN3, GUK1, H2BC11, RREB1, HOGA1, SECISBP2L, LARP7, CDK19, NSMCE3, AK4, COG2, IL2RB, WDR93, MUC20,
TMEM232, PCDH11X, SCAND1, TMEM186, RAC3, AGPS, WWOX, USPL1, HEATR4, CENATAC, HYCC2, ATP23, SLC26A11, ACYP2, COL26A1, KIF15, DISP1, SLC2A3, G6PC3, KIF20A, DNAI4, UGGT1, TUBB4B, HIC2, NIT1,
SERP2, FARS2, SYT12, VSTM5, FAT2, ELN, ARAP3, WIPF3, BCL7A, MAP2, SMARCA5, IZUMO2, SHTN1, ANK2, CEP78, SUCLG2, MTHFD2L, HPSE2, FAM117B, ELAC1, CDK14, HAUS8, LSAMP, COMMD7, CCDC171,
MCCC1, ZMAT1, ABHD4, HTR3A, NRARP, ADAMTS8, ACVR1B, ABCA1, SENP1, PIBF1, MEX3A, POLD3, APAF1, RPS6KB1, FBH1, ELP5, RAP1GAP, CNTLN, MYADM, ASH1L, FSCN1, RALGAPA1, DOT1L, LINGO3, CCBE1,
DNAH14, TCEAL4, IAH1, DIS3, ACOT6, SVOPL, GTF2IRD2B, TMSB4X, LRGUK, TNRC6C, TMOD2, CDCP1

Decreased expression (270):
EEF1A1, ASB14, KIF12, NCS1, NRSN1, RPS24, RPS16, SLC26A3, SLC5A2, SLC25A6, CHADL, SLC14A1, PRODH, RPL37A, RPS18, ACTA1, DOCK10, CYP2B6, MUC1, TFF3, RPLP0, PTCH2, RAD9B, DLEC1, NDNF,
FDXACB1, MAP1B, HORMAD2, GFRA3, TGFB3, SHISA7, C2orf72, NPPC, MTHFD2, PHACTR4, RPS7, PLCXD1, RPL28, CC2D1B, EZR, UGP2, RPS5, RPL23A, PLPP2, CBS, MT1F, RESF1, RPS6, RPS23, RPLP1,
MPHOSPH9, PRMT1, PREB, EEF1D, SLC44A2, PHGDH, ICOSLG, CYP4X1, DPY19L2, RPL13A, SLC25A5, GSTM2, ZNF671, RPS3, TUBB, PARD6A, APC, RPS8, MT1H, NUCKS1, LSM2, RPS12, NAP1L1, P3H4, RPL5,
CD24, GPAA1, DEK, C1QBP, SRSF7, VPS52, EIF3F, TFE3, VWDE, PCBP2, CCDC149, RPSA, TERF1, EPN2, RAN, RPL10A, FBL, RPS28, MTMR7, CA2, FUCA1, RPS19, SPATS2L, ATP5MC2, JARID2,
PRDX1, CNBP, DNAJB6, LAMC2, VPS37D, EXOC3L2, AKAP7, MIF, C12orf57, EIF4B, GNA12, RPS9, ACTG1, CD247, NUDT17, RPS13, LIN37, OXCT2, NACA, SIGLEC10, RPL23, RPS17, EVA1B, CDC42EP2, RBM3,
ZFX, RPS3A, GAL, PPP3CB, RPL12, RPS27A, ZBTB44, AP4B1, POLR1A, SUMF1, HTR7, PRDM2, COQ3, ZBED1, PFAS, SCGB3A2, MMP16, NBAS, RPS14, NCOR2, TCP1, HNRNPM, HNRNPA1, AKAP10, CCN2,
MAL2, METTL26, VAV2, RPL24, RPS11, H2AZ1, TRMT1, TMSB10, RPS15A, ZNF420, BTF3L4, ENTREP2, RPL3, CDH20, HMCES, RPL11, PGD, ZDHHC22, RPS29, RPS15, RPL27A, RPL14, SPATA24, SEPHS1, SHISA2,
UFSP2, DPM3, TUBB6, DCTN4, CNTN1, YBX1, VAT1, CMTM4, CREBL2, RTN3, NME2, SNRK, SLC25A3, GPS1, HSD17B4, COPZ1, TPT1, RPL18A, NTN1, MRPL35, CYB561A3, MROH9, NONO, NMRK2, RPL13,
GSTP1, NLGN4X, TRIB3, APOE, DAZAP2, COL6A1, PPP2R5B, KIZ, LIMD1, SLC39A14, HNRNPR, TSHZ2, SLC16A7, NIPSNAP3A, IRX2, SRP72, RPL7, TMEM160, RPL17, USP28, DDX17, MPPED2, CHURC1, RPS25, LAMTOR1,
DDX6, RPL6, NME9, ABHD14A, FAM13B, ATP2A1, PSMA3, GOLGA2, AP3S1, TNPO3, ATP4A, ABHD12B, RPL36, ALKBH6, RABGGTB, COX7C, PCIF1, NEDD8, TUB, SLC7A1, RPL8, CFL1, BST2, RUBCN, RPL41,
EFR3A, HMGN3, USP36, RPL7A, BTF3, PNPO, PRKAA1, RPS20, PAK5, DNMT3B, MAST1, POU5F1, ATP5ME, SLC35F3, EMX1, JADE1, RPL39, C1orf21, DICER1, CRLF3
